# CPC017 NPC 24H-syk inhibitor-10.0

Organism: Homo sapiens
Source: Enrichr library LINCS L1000 Chem Pert
Set type: genes differentially expressed after treatment with a drug or compound
Resource: https://clue.io/

Up-regulated or higher (54):
ADCY2, ADCYAP1, ADH5, ADK, AK2, AKAP13, ASRGL1, ATP6V0A2, BTF3P11, CASP10, CBLL1, CCL4, CD81, CDHR1, CEP97, CFH, CHIC2, CLN5, CYB5R2, CYP2J2, CYP2W1, DTL, EFCAB11, ENTREP3, EP300,
EPAS1, ERLIN1, GAR1, GFI1, GRID2, GRIK1, GUSB, HUS1, IGF2R, IL17RC, ITCH, LPAL2, NR0B1, NR0B2, OGT, PPARG, PRKAG2, PTK2B, RBM15B, RFX1, RRP8, SLC27A3, SNCA, SYNGR3, THAP11,
UBE2C, UBR5, XK, YRDC

Down-regulated or lower (36):
ACKR4, ACRV1, APOE, ASAP3, BICD2, BMP15, CAD, CALM1, CAPN10, CAPNS1, CAPRIN1, CASK, CAV1, CCR1, CD7, CHD8, CHEK1, CLCA2, COL10A1, COL11A1, CORO1A, DDR1, DDX19A, DHRS7, ECEL1,
EGR1, EPB41L1, ERG28, FAM149B1, FGA, GAPVD1, GRN, ITGB3BP, KIFBP, POLR2K, UTP14A
